Organism: Homo sapiens
Source: Enrichr library LINCS L1000 Chem Pert
Set type: genes differentially expressed after treatment with a drug or compound
Resource: https://clue.io/

Up-regulated or higher (75):
- LOC100506162
- MAP2K2 (mitogen-activated protein kinase kinase 2)
- WSB2 (WD repeat and SOCS box containing 2)
- POLR2I (RNA polymerase II subunit I)
- CXCR5 (C-X-C motif chemokine receptor 5)
- TJAP1 (tight junction associated protein 1)
- FERMT2 (FERM domain containing kindlin 2)
- PRX (periaxin)
- ZNF821 (zinc finger protein 821)
- CXCR4 (C-X-C motif chemokine receptor 4)
- NCR3 (natural cytotoxicity triggering receptor 3)
- PHKA1 (phosphorylase kinase regulatory subunit alpha 1)
- INTS9 (integrator complex subunit 9)
- NPHP4 (nephrocystin 4)
- NR3C1 (nuclear receptor subfamily 3 group C member 1)
- RPAP1 (RNA polymerase II associated protein 1)
- REEP4 (receptor accessory protein 4)
- GPALPP1 (GPALPP motifs containing 1)
- SYT1 (synaptotagmin 1)
- WASHC3 (WASH complex subunit 3)
- RPA1 (replication protein A1)
- PSMB1 (proteasome 20S subunit beta 1)
- H2BC8 (H2B clustered histone 8)
- TOR1AIP1 (torsin 1A interacting protein 1)
- STUM (stum, mechanosensory transduction mediator homolog)
- SOX11 (SRY-box transcription factor 11)
- CDH3 (cadherin 3)
- PPP1CA (protein phosphatase 1 catalytic subunit alpha)
- ITPR1 (inositol 1,4,5-trisphosphate receptor type 1)
- PKLR (pyruvate kinase L/R)
- SYT11 (synaptotagmin 11)
- PGAM1 (phosphoglycerate mutase 1)
- NPEPL1 (aminopeptidase like 1)
- SPDL1 (spindle apparatus coiled-coil protein 1)
- SERPINB13 (serpin family B member 13)
- CTBS (chitobiase)
- PRPF4 (pre-mRNA splicing tri-snRNP complex factor PRPF4)
- CDK10 (cyclin dependent kinase 10)
- ZKSCAN5 (zinc finger with KRAB and SCAN domains 5)
- BNIP3 (BCL2 interacting protein 3)
- KLHL9 (kelch like family member 9)
- CHAC1 (ChaC glutathione specific gamma-glutamylcyclotransferase 1)
- MTMR7 (myotubularin related protein 7)
- PPP1R14B (protein phosphatase 1 regulatory inhibitor subunit 14B)
- ITGB1BP1 (integrin subunit beta 1 binding protein 1)
- LGALS8 (galectin 8)
- HMOX1 (heme oxygenase 1)
- C1QA (complement C1q A chain)
- MLEC (malectin)
- NBR1 (NBR1 autophagy cargo receptor)
- USP15 (ubiquitin specific peptidase 15)
- ATP1B1 (ATPase Na+/K+ transporting subunit beta 1)
- WNT7A (Wnt family member 7A)
- TM4SF1 (transmembrane 4 L six family member 1)
- MEIS3P1 (Meis homeobox 3 pseudogene 1)
- APOC1 (apolipoprotein C1)
- AKR1A1 (aldo-keto reductase family 1 member A1)
- MPP3 (MAGUK p55 scaffold protein 3)
- DEFB1 (defensin beta 1)
- ZNF493 (zinc finger protein 493)
- FAM149B1 (family with sequence similarity 149 member B1)
- TBC1D1 (TBC1 domain family member 1)
- NQO2 (N-ribosyldihydronicotinamide:quinone dehydrogenase 2)
- AKIRIN2-AS1
- FBXO9 (F-box protein 9)
- KCND3 (potassium voltage-gated channel subfamily D member 3)
- EPS8L1 (EPS8 signaling adaptor L1)
- PRDM16 (PR/SET domain 16)
- LSM14A (LSM14A mRNA processing body assembly factor)
- RREB1 (ras responsive element binding protein 1)
- MARS1 (methionyl-tRNA synthetase 1)
- DICER1 (dicer 1, ribonuclease III)
- IDUA (alpha-L-iduronidase)
- IL27RA (interleukin 27 receptor subunit alpha)
- JMJD7 (jumonji domain containing 7)

Down-regulated or lower (36):
- ABCD1 (ATP binding cassette subfamily D member 1)
- ACSBG1 (acyl-CoA synthetase bubblegum family member 1)
- AHNAK (AHNAK nucleoprotein)
- AP1M2 (adaptor related protein complex 1 subunit mu 2)
- AQP1 (aquaporin 1 (Colton blood group))
- ASXL2 (ASXL transcriptional regulator 2)
- ATF7IP (activating transcription factor 7 interacting protein)
- ATP8B3 (ATPase phospholipid transporting 8B3)
- AZI2 (5-azacytidine induced 2)
- BABAM2 (BRISC and BRCA1 A complex member 2)
- BBS4 (Bardet-Biedl syndrome 4)
- BNC2 (basonuclin zinc finger protein 2)
- CACNA1I (calcium voltage-gated channel subunit alpha1 I)
- CAPZA2 (capping actin protein of muscle Z-line subunit alpha 2)
- CCNL2 (cyclin L2)
- CD86 (CD86 molecule)
- CEP135 (centrosomal protein 135)
- CNPPD1 (cyclin Pas1/PHO80 domain containing 1)
- DAG1 (dystroglycan 1)
- EBAG9 (estrogen receptor binding site associated antigen 9)
- EEF1G (eukaryotic translation elongation factor 1 gamma)
- EVL (Enah/Vasp-like)
- F11R (F11 receptor)
- FBXO38 (F-box protein 38)
- GCAT (glycine C-acetyltransferase)
- GPATCH8 (G-patch domain containing 8)
- GREM2 (gremlin 2, DAN family BMP antagonist)
- HADHA (hydroxyacyl-CoA dehydrogenase trifunctional multienzyme complex subunit alpha)
- HEBP1 (heme binding protein 1)
- HLF (HLF transcription factor, PAR bZIP family member)
- HLTF (helicase like transcription factor)
- IGF2BP2 (insulin like growth factor 2 mRNA binding protein 2)
- NR2C2 (nuclear receptor subfamily 2 group C member 2)
- PAPPA2 (pappalysin 2)
- PRKAR1A (protein kinase cAMP-dependent type I regulatory subunit alpha)
- PRKAR1B (protein kinase cAMP-dependent type I regulatory subunit beta)

Gene list: CPC001 PC3 6H-dihydro-beta-tubaic acid-10.0
